Set: CP-93129
Species: Homo sapiens
Database: Enrichr library LINCS L1000 Chem Pert Consensus Sigs
Set type: genes differentially expressed after treatment with a drug or compound
Resource: https://maayanlab.cloud/sigcom-lincs/#/Download

Up-regulated or higher (248):
TRIM22, EPN2, IFI44, MAP2K6, ALOX5AP, CDC42EP3, KRT7, BMPR1A, PDZD2, EMX2, IFI16, PYCARD, HACD3, SNRK, PSMD5, OAS3, GNAS, PPBP, DDX21, TMEM123, GINS1, TMT1A, IFI6, OAS2, ANXA3,
DCK, CCL4, PEG3, RNF128, PRKCB, ISG15, CBR3, HERC5, CD48, CD9, PRKAR2B, RAP2C, EYA2, PEG10, DCUN1D4, IFI44L, NPTX1, BID, FOLR1, AP3M2, CEACAM1, CD96, CRABP2, CREM, TPM4,
TENT5A, NFATC3, FIS1, CD52, WASF2, HERC6, CRIP1, MELK, PSMD10, GOLGA7, CASP2, F3, IKZF1, PLXNC1, IFIT1, ROBO1, PRKCA, GPNMB, STK10, NTAN1, MBD2, TAOK3, CLNS1A, CCNB1, PTH2R,
ATRX, ADGRL2, EPCAM, PLK1, MYBL1, PPP3CA, RRP8, AZGP1, RPS4Y1, PCLAF, FGFR2, COL11A1, CEACAM8, COL4A5, ERAP2, RBM34, PDZRN3, PIK3R1, SSPN, CIAO3, MAST4, ASS1, RBP1, PIK3IP1, SOX11,
GAS1, PIP4K2A, CDKN3, SORL1, LDHB, TRIP13, FKBP1A, SIRPA, ZNF331, PEBP1, PSMA7, NACC2, TFRC, ADD3, TCL1A, CDC42SE1, PRKACB, EGFL6, MECOM, PTN, BTG3, PIP, MGAM, FABP4, HMG20B,
MMP8, IL1RN, TMX4, NUP50, TGFBR3, SAMHD1, CD81, HOPX, STXBP6, DBI, NR3C2, MGLL, SRPX, HAS2, GGT1, ADH1B, CYTL1, SS18, ITGAM, IL6, THBS1, FEZ1, ASPH, G3BP1, RRS1,
TUBA4A, RSAD2, DHTKD1, NME4, NREP, YTHDF1, PRAME, SAMSN1, CDC20, PAK1, PHLDA1, PGAM1, LPXN, EPB41L4B, JMJD6, IDI1, MS4A4A, SERPINB9, SLC2A5, LGALS1, KRT17, SGCE, BCHE, CXADR, AUTS2,
HOXA5, SMAD1, RPS27L, PDE4B, NME5, NR2F1, ACAT2, MAMLD1, HINT1, PTGER2, ITGAE, CD53, FBN2, MXRA7, CLEC7A, MSL1, CXCL8, B4GALT6, TP53I3, PITX1, JCHAIN, IFI27, PPM1H, DDX60, AP3S1,
APOB, TCEAL2, IFIT3, STUB1, TIMM9, GPR171, CISD1, IFITM1, USP18, SELL, TRPS1, GOLGA8H, CTSZ, KRT5, CYP4B1, ZNF652, LSAMP, POSTN, LGALS3BP, LMO3, MX1, HPGD, ATP1A2, CD69, FAM107A,
OPHN1, DHRS2, RIPOR2, CES1, PIK3CD, PON2, NDN, MSRB2, STK26, CAMP, ITGB7, FXYD6, G0S2, ADIPOQ, ARHGAP15, SH3BGRL3, RAB5B, NR4A2, BST2, CXCL10, PARP8, GPC3, KRT19

Down-regulated or lower (243):
ABCC3, ACD, ACTC1, ADA, ADCY9, ADGRF5, ADORA2B, AEBP1, AHI1, AHR, AKR1B10, AKR1C1, AKR1C2, AKR1C3, AMIGO2, ANKRD10, ANXA10, AQP1, ARC, ARHGEF10, ASCL1, ASMTL, ATP13A3, ATP2B1, ATP6V1B2,
ATP6V1D, BAD, BRD2, C1S, CA12, CA2, CAMK2N1, CASP10, CCNB1IP1, CD1B, CD1E, CDH2, CDK5RAP3, CEACAM5, CHGB, CHI3L2, CHMP4A, CHN2, CHP1, CHST15, CHST2, CLCN3, CLDN10, CLIC4, CLTB,
CLU, CNPY3, COMP, CPT1A, CPVL, CTSE, CXCL14, CXCL5, CXCL6, CYCS, CYFIP1, CYP27B1, DDIT3, DDIT4, DDX10, DEFB4A, DEPP1, DLX2, DMTF1, DNAJA3, DNAJB9, DNAJC12, DNAJC6, DPYSL2, DRC9,
DSE, DST, DUSP5, E2F2, EDEM1, EEF2, EFHD1, EGR1, EIF2AK3, EIF5, ELL2, ELOVL4, ENO1, EPHA3, EPS8, EZR, F13A1, FBXO11, FCGBP, FOXD1, FOXG1, FZD7, GAB2, GALNT10, GCLC,
GDI1, GLG1, GPATCH8, GRB10, GREB1, HAL, HAT1, HERPUD1, HMGCS1, HMOX1, HPRT1, HPSE, HSPA1A, HSPA6, ICA1, IGFBP2, INSM1, ITFG1, ITGAV, JUND, KAT7, KCNJ15, KCTD5, KDELR3, KLF4,
KLK10, KLK6, LHFPL6, LRRC59, LTBR, LYPD3, MAFB, MAN1C1, MAP7, MBNL2, MCOLN1, MET, MIOS, MSX1, MTCL1, MUC5B, NAMPT, NCAN, NEU1, NMB, NPIPA1, NUP58, ODC1, OLFML2B, OS9,
OSER1, PAWR, PCDH9, PCSK1, PCSK6, PDE8A, PHACTR2, PI3, PICALM, PKIA, PLA2G2A, PLPP1, PLPP3, PLVAP, PNMA2, POPDC3, PPL, PPM1B, PPP1R15A, PPP2R5E, PRKAB1, PSAP, PSCA, PSEN1, PSMD14,
PUF60, RAB20, RAD23B, RAPGEF2, RAPGEF5, RBPMS, RCAN1, RETREG1, RIOK3, RTN4, RUNX1, S100A7, SAT1, SCN3A, SERPINE2, SEZ6L2, SFRP4, SFTPB, SHB, SLC16A1, SLC18A2, SLC20A1, SLC25A14, SLC27A2, SLC39A14,
SLC3A2, SLIT2, SMPDL3A, SNCAIP, SNX11, SOWAHC, SPAG9, SPRED2, SPRR2B, SPTLC1, SQSTM1, STC1, STC2, STEAP3, STK39, SULT1C2, TBC1D8, TCF7, TCIM, TFF1, TFPI, TLE4, TM4SF1, TM9SF3, TMEM176A,
TMEM176B, TMEM214, TMEM39B, TRIM16, TSPAN7, TTC27, TUBB2A, TXNDC9, TXNIP, TXNL4B, VCAM1, VDAC1, WDTC1, WIPI2, YBX3, ZMIZ1, ZMIZ2, ZNF217
